# MPZL3

Organism: Homo sapiens
Source: Harmonizome dataset LINCS L1000 CMAP CRISPR Knockout Consensus Signatures
Set type: gene perturbation
Association: gene-gene associations by differential expression of gene A following perturbation of gene B
Measurement: gene expression by L1000 assay

myelin protein zero-like 3.  (NCBI Entrez Gene Database, 196264)

Increased expression (249):
MAGEA3, FABP4, S100P, ADIRF, AEBP1, CXCL14, CAV1, ASPN, COL14A1, HOPX, TFF3, FRZB, LEF1, C1R, SERPINB5, MGP, CTSK, TMEM176B, LUM, C1S, ADH1B, TIMP3, COL6A2, OLFM4, PLPP1,
S100A8, MAGEA12, BGN, PLA2G2A, CD99, CHI3L1, PMP22, SNAI2, C1QB, CPA3, ISLR, VWF, CCL19, SPARCL1, HOXC6, BHLHE41, AGR2, COL6A3, CD93, PDHX, CLIC5, IGF1, CCNA2, LY6D, JAG1,
CDC20, COMP, CCL4, RBM26, CD320, COL3A1, MMP1, ADAT1, C1QA, MFAP4, ID4, POSTN, EGR2, CEACAM5, NTRK2, TCTA, DCLK1, TGFB3, DCN, MAF, CCN2, FMOD, ANGPTL2, TYMS, HBB,
LHFPL6, CEACAM6, FABP5, ADGRF5, CXCL12, ECM2, ZDHHC6, CCL21, PRKDC, ETS2, COL6A1, PPARG, STAT3, GPM6B, MTUS1, CFD, NRN1, SCGB2A2, RARRES2, KRT20, SORD, AZGP1, THBS4, GRK5, NUSAP1,
IGFBP4, FKBP11, RBMS1, PNN, MYH11, FSTL1, MMP12, SRSF1, SPON2, PRRX1, CAV2, SFRP4, PLN, CRISPLD2, ADRA2A, MAGEA4, SLC39A8, SYNM, AIM2, RGS5, TGFBR3, FGFR1, GAPDH, MXRA5, ITGA6,
DSG3, GIMAP6, COL1A1, DOCK9, TSPAN7, RUFY3, RIN2, EMP2, APOLD1, LCK, LCP1, PRDX2, ACKR1, HMGB1, AOC3, GSTA4, DSP, HMGB3, ERG, PCSK5, TIE1, WSB1, DEFA5, DLD, PTCH1,
FAR2, CDO1, F13A1, ID1, ADGRG2, DMTF1, GREM1, LYVE1, PDGFRB, OGN, THBD, DAAM1, LPAR1, DPY19L1, PLVAP, LAMA4, TCF7, GEM, BCHE, TP63, LIMCH1, HPGD, GIMAP4, APLNR, STON1,
EMP1, ENPEP, CD209, CHRDL1, S100A4, PLSCR4, PCDH9, NFATC3, CDH5, A2M, DYNLL1, ZNF586, APOD, TARP, MPDZ, MMP19, ABCA8, UGT2B17, NELL2, PLTP, TCF7L2, LAMB2, ARHGDIB, MMP3, MAB21L2,
LAMA2, RBM6, GUSBP3, ARHGAP29, ID3, DPP8, LPCAT1, TENT4A, SCRG1, CLEC3B, CXADR, ANO1, COLEC12, TMEM45A, PPFIA1, AQP3, HNRNPR, CTTN, ANK2, MCAM, KRT17, JAM3, MFAP2, TM4SF1, MFAP5,
SVEP1, SETBP1, NNMT, TMEM176A, ZBTB20, MS4A4A, GNG11, SEMA6A, CYP26B1, POP5, FBLN1, MCM7, SERINC5, SRSF10, CD163, COL15A1, TMEM204, MSN, SERPING1, PCOLCE, CHST11, PERP, PCDH17, MCOLN1

Decreased expression (250):
OXA1L, ATP6V1D, PROM1, PEG10, ENC1, COG7, TNNT1, YPEL5, CRYM, NRGN, SPRED2, PAK1, MBOAT7, RNF167, TFPI2, SYNGR3, ASRGL1, WFDC2, PENK, PLK2, IFIT1, SCGB2A1, AK4, CD74, PTGS2,
SSBP2, SERPINB2, GSTM3, RGS4, MAL, COX7A2L, SNCA, NEU1, FXYD2, CYTH1, ARMCX2, BST2, TICAM1, PKM, ERBB4, NRIP3, PHACTR1, ALDH7A1, FOLR1, CA11, OXTR, CDH2, TUFT1, PRPF4, ALCAM,
DEFB1, PCSK1N, ISG15, NFE2, TM9SF3, BCL11A, GAD1, SLC7A8, CHEK2, STMN2, BEX1, ATP2B2, SNAP25, PPP1R1A, SV2A, HS2ST1, HDAC9, NME4, IGBP1, H2AC25, MUC5AC, L1CAM, PDP1, PEG3, MICB,
ADCY1, BSPRY, PPBP, SNHG32, GPR88, ZNF467, MUC16, ATG101, NPC2, CCNB1IP1, TUBA1A, UBE2L6, WWC1, STATH, EMX2, FOXG1, CAPG, SORT1, PIGR, CCNG1, FTH1, TIMM22, PIP5K1B, HIGD2A, EPB41L1,
NPY, FGG, FLT3, MAST3, ATP2B1, ACSL4, MYT1L, KLF10, TNFRSF10B, ADM, PKP4, KLK11, PUDP, NR4A2, VTCN1, CPVL, AHSG, NIBAN1, EIF5A, CACNA1A, UCP2, PPP1R15A, SRC, PLEKHB2, GNPTAB,
CCKBR, CFB, GMPR2, TNIP1, KCNJ15, STC1, XK, RTN3, WASF1, APLP1, BMERB1, RGS14, SCGB1A1, KCNAB2, IDH2, GSDME, PCP4, SLCO4C1, AFP, GPC3, MEIS1, COPE, KRAS, SLC35D2, PRB1,
PAN2, PRKAR2B, GALNT14, VNN1, PRR7, H2AC6, EFNB3, CERT1, PHF20, ARF3, GLB1, RASGRP1, QPRT, FOS, IPO13, DIO1, TPCN1, STXBP6, ZBTB18, ANO3, APOA2, SLC15A2, FSD1, POLR2D, ATP5MJ,
EIF3F, SLC4A1, IFITM2, PLAUR, LCN2, TRAF4, CCK, SGMS1, LARP6, OGDHL, NME5, EIF2S2, PDZK1IP1, ASGR2, LDOC1, ADD3, IGF2BP3, IDO1, PRKAR1B, HAUS4, SLC2A3, TNFAIP3, IFITM3, LGALS3, PAIP2B,
PLOD2, POLR2I, SUPV3L1, H2BC12, ORC4, MICU1, GPX1, UROD, SLC3A1, PNMA8A, RGS2, HSPH1, BLNK, LZTS3, MAMLD1, SIK1, DPP4, DNAJC6, HMGCR, MEIS2, SIX3, NDFIP1, FAM234B, CST3, SMURF2,
PLLP, TMED9, RSL1D1, PRSS8, TIMM9, KCNJ16, ERGIC3, SLC12A5, CDH16, GNAI1, SDHAF1, CDKN1B, TJP3, TMED3, C11orf21, ZNF395, INHBE, DUSP2, ACP3, IPO7, AHCY, BCAS3, HPCAL4, CADM1, ABCC4

Link: https://ncbi.nlm.nih.gov/gene/196264
